Gene list: CPC008 PC3 24H-ncgc00165208-01-10.0
Species: Homo sapiens
Database: Enrichr library LINCS L1000 Chem Pert
Set type: genes differentially expressed after treatment with a drug or compound
Resource: https://clue.io/

Up-regulated or higher (30):
- ADCYAP1 (adenylate cyclase activating polypeptide 1)
- AHCYL2 (adenosylhomocysteinase like 2)
- ANKRA2 (ankyrin repeat family A member 2)
- APOE (apolipoprotein E)
- ATAD2 (ATPase family AAA domain containing 2)
- AURKA (aurora kinase A)
- CA4 (carbonic anhydrase 4)
- CCDC22 (CCC complex scaffolding subunit CCDC22)
- CCND1 (cyclin D1)
- CCND2 (cyclin D2)
- CFH (complement factor H)
- CMAS (cytidine monophosphate N-acetylneuraminic acid synthetase)
- DCHS2 (dachsous cadherin-related 2)
- DERA (deoxyribose-phosphate aldolase)
- DPM2 (dolichyl-phosphate mannosyltransferase subunit 2, regulatory)
- EDEM3 (ER degradation enhancing alpha-mannosidase like protein 3)
- EHD3 (EH domain containing 3)
- EI24 (EI24 autophagy associated transmembrane protein)
- GHR (growth hormone receptor)
- GRB10 (growth factor receptor bound protein 10)
- HDAC6 (histone deacetylase 6)
- MFNG (MFNG O-fucosylpeptide 3-beta-N-acetylglucosaminyltransferase)
- PKP3 (plakophilin 3)
- PNP (purine nucleoside phosphorylase)
- PSMG1 (proteasome assembly chaperone 1)
- RAD50 (RAD50 double strand break repair protein)
- RSU1 (Ras suppressor protein 1)
- TAF1A (TATA-box binding protein associated factor, RNA polymerase I subunit A)
- TMEM97 (transmembrane protein 97)
- TWF2 (twinfilin actin binding protein 2)

Down-regulated or lower (16):
- AKT1 (AKT serine/threonine kinase 1)
- ANKRD2 (ankyrin repeat domain 2)
- BICD2 (BICD cargo adaptor 2)
- CHAT (choline O-acetyltransferase)
- DAXX (death domain associated protein)
- DTNA (dystrobrevin alpha)
- HAVCR1 (hepatitis A virus cellular receptor 1)
- IKBKB (inhibitor of nuclear factor kappa B kinase subunit beta)
- JMJD6 (jumonji domain containing 6, arginine demethylase and lysine hydroxylase)
- LPGAT1 (lysophosphatidylglycerol acyltransferase 1)
- MAP2K7 (mitogen-activated protein kinase kinase 7)
- MYBL2 (MYB proto-oncogene like 2)
- NPRL3 (NPR3 like, GATOR1 complex subunit)
- PCM1 (pericentriolar material 1)
- SHC1 (SHC adaptor protein 1)
- TRIM2 (tripartite motif containing 2)
